Gene list: Senescence C0001792 rat GSE3531 sample 167
Species: Rattus norvegicus
Database: Enrichr library Disease Perturbations from GEO
Study: GSE3531
Set type: genes differentially expressed in disease samples or models against controls
Resource: http://www.ncbi.nlm.nih.gov/geo/

Up-regulated or higher (307):
Abi2, Actb, Actg1, Add1, Adgrl1, Adgrl2, Ago2, Aldoc, Anapc5, Ap2m1, Ap2s1, Ap3m2, Apba2, Apbb1, Apex1, Apoa4, Apod, Apoe, App, Arf1, Arf5, Arhgef9, Atp1a3, Atp5f1b, Atp5f1c,
Atp5f1d, Atp5mc2, Atp6v0a1, Atp6v0c, Atp6v1a, Atp6v1c1, Atp6v1d, Atp6v1f, Atp9b, B2m, B4galnt1, Basp1, Bcan, Bclaf1, Bhlhe41, Bin1, Bsg, Bud31, Cacna2d1, Calr, Camk2b, Camkk1, Camkv, Cap2, Capns1,
Ccnd2, Cd59b, Cd63, Cdc37, Cdipt, Cds1, Celf1, Chn1, Ckb, Clta, Clu, Cops8, Coro1a, Cpd, Cpeb1, Cplx2, Crmp1, Csnk2b, Cst3, Ctsb, Ctsd, Ctss, Ctxn1, Cuta, Cyfip2,
Cyld-ps1, Dad1, Dctn1, Ddn, Ddrgk1, Ddt, Dgkz, Dlgap4, Dnm1, Dync1h1, Eef1a1, Eef1a2, Eif2s1, Eif5, Eno1, Eno2, Faim2, Fez1, Fis1, Foxn3, Fth1, Ftl1, Fyn, G6pd, Gapdh,
Gas7, Gfap, Git1, Glg1, Glul, Gnao1, Gnas, Gnb1, Gpx4, Gria1, Gria3, Grik5, Grina, Grm3, Gsk3a, Gsk3b, Gstm2, Gstm5, Gstm7, Hacd3, HBA1, Hbb-b1, Higd2a, Hnrnpu,
Hpca, Hras, Hsd11b1, Hspa8, Hsph1, Htr5b, Ina, Inf2, Itm2b, Itpka, Ivd, Kcnd2, Kctd13, Klc1, Klhdc3, Lamp1, Ldhb, Hbbl1, LOC100233206, LOC100366233, LOC257642, RT1-T24-4, LOC499182, LOC499355, LOC501503,
LOC687048, Zfp106, Cox6b1, Lsamp, Magi2, Maob, Map1a, Map2, Mapk10, Mapt, Mboat7, Mbp, Mgst3, Mif, Mprip, Mrpl45, mt-Cytb, mt-Nd1, mt-Nd2, mt-Nd4, mt-Nd5, Mt3, Mtdh, Mycbp2, Napa,
Nbl1, Ncdn, Nckap1, Ndrg2, Ndrg3, Ndufa8, Ndufs7, Nell2, Neurod2, Nfix, Nfkb1, Nos1ap, Npepps, Nrxn3, Ntm, Nucb1, Nudc, Olfm1, Pcsk2, Pdap1, Pde2a, Pdha1, Pdpk1, Pebp1, Pfkm,
Pip5k1c, Pja2, Pkm, Plpp3, Ppp2ca, Ppp2r1a, Ppp3ca, Ppt1, Prdm2, Prickle2, Prkce, Prune2, Psmb1, Psmc1, Psmd2, Psmd4, Ptk2b, Ptov1, Ptp4a2, Ptprn, Pvalb, Rab4b, Rab6a, Ralgps2, Rasgrf1,
Reep2, Rnf112, Rpl10, Rpl14, Rpl15, Rpl18, Rpl19, Rpl29, Rpl3, Rpl4, Rpl5, Rpl6, Rpl8, Rpn1, Rps11, Rps14, Rps15, Rps2, Rps26, Rps3a, Rps5, Rps9, Rpsa, RT1-CE12, RT1-CE16,
RT1-A, S100b, Scg3, Schip1, Scn1b, Sdcbp, Selenow, Set, Sipa1l1, Slc12a5, Slc1a1, Slc1a3, Slc25a1, Slc25a23, Slc25a51, Slc27a1, Slc4a4, Slc6a8, Snn, Sparcl1, Spock2, Sptan1, Sptbn2, Srpk2, Stx1b,
Sult5a1, Sv2a, Svop, Syn2, Synj1, Syp, Tagln3, Tcf4, Tecr, Tf, Thy1, Tle5, Tmsb10, Tmsb4x, Tnks2, Tprg1l, Trrap, Tsc22d1, Ttc3, Tuba1c, Tubb5, Ubald1, Uchl1, Ucp2, Vamp2,
Vps45, Wdfy1, Wipf3, Ywhab, Ywhae, Zfp180, Zfp148, Zswim8

Down-regulated or lower (292):
Acot7, Aftph, Arpc5l, Atp1b1, Atp1b3, Atp2c1, Atp5f1e, Atp5mc1, Atp5pb, Atp5pf, Atp5po, Atp6ap1, Auh, Azin1, B4galt6, Bax, Becn1, Bex3, Bnip3l, C1d, Cacna1b, Calm2, Calm3, Canx, Capza2,
Cck, Cdc42, Cdk17, Cdo1, Celsr2, Chgb, Chrm3, Churc1, Ciao2b, Cnbp, Cnih2, Cnksr2, Cnp, Cnr1, Colq, Cox4i2, Cox5a, Cox6a1, Cox7a2, Cox7a2l, Cox7b, Cox8a, Coxfa4, Cpe, Crip2,
Cstb, Cx3cl1, Cxcl14, Cyb5a, Cycs, Cyp2a1, Cyp2b2, Cyp2d4, Cyp3a23-3a1, Dcakd, Ddr1, Ddx3x, Dhfr, Dlat, Dnaja1, Dnaja2, Dpp3, Dtd1, Dync1i1, Dync1li2, Dynll1, Dynlrb1, Eaf1, Egr1, Egr2,
Eif5b, Eloc, F2r, Fabp5, Fabp6, Fkbp1a, Fkbp3, Flot1, Flot2, Foxg1, Gabarap, Gabarapl2, Gad1, Gap43, Gda, Gng10, Gnptg, Got1, Gpr176, Gpx1, Grm4, Gsto1, Gucy1b1, H2az1, Hdhd2,
Hikeshi, Hmga1, Hnrnpa2b1, Hnrnpf, Hprt1, Hsp90aa1, Hsp90ab1, Hspa5, Hspb1, Hspd1, Hspe1, Ins2, Klf9, Ldha, Lep, LOC100363434, Rps24l7, Rpl19l4, Ndufs6, Rpl32l3, Lpl, Mal, Map1lc3a, Mcrip1, Mdh1,
Mdh2, Mfsd6, Mgst2, Morf4l2, Mpc1, Mrfap1, Mrps14, Msmo1, mt-Atp6, mt-Co1, mt-Co2, Myadm, Myl6b, Myrf, Nat2, Ndufa6, Ndufab1, Ndufb11, Ndufb2, Ndufb3, Ndufb4, Ndufb5, Ndufb6, Ndufb9, Ndufc1,
Ndufc2, Ndufs5, Nedd8, Nme2, Nphp1, Npy, Nutf2, Olr1469, OLR1696, Or13p4, Oxr1, Pabpc4, Paip1, Papss1, Pcbp4, Pcna, Pcp4, Pdhb, Pdyn, Pgam1, Phb2, Pigl, Pigz, Plekha1, Plp1,
Polr2g, Pou3f1, Pou3f3, Ppia, Ppid, Ppif, Ppp1cb, Ppp1cc, Ppp2r2b, Prkar1b, Prm3, Prnp, Psma2, Psma4, Psma7, Psmb4, Psmb5, Psme1, Ptma, Ptn, Ptp4a1, Ptpn3, Ptpn5, Rab10, Rab11a,
Rab11b, Rab11fip3, Rab5b, Ralb, Rasl11b, Rbbp7, Rcn2, Rgcc, Bacc1, Adissp, Uqcc4, Rgs14, Rheb, Rida, Rpl17, Rpl22, Rpl23, Rpl27, Rpl28, Rpl31, Rpl35, Rpl36al1, Rpl39, Rpl9, Rplp0,
Rplp2, Rps16, Rps18, Rps21, Rps23, Rps27a, Rps27l, Rps29, Rps4x, Rps6, Rps8, Rraga, RT1-DOa, Rtn1, Scg5, Sem1, Slc25a14, Slc25a3, Slc25a4, Slc25a5, Slc6a1, Smim12, Snf8, Snrnp70, Snrpn,
Sod1, Srsf11, Ssb, Sst, Sstr2, Stmn1, Strap, Stx1a, Stxbp1, Sub1, Sv2b, Taldo1, Tesc, Tma7, Tmeff1, Tmem255b, Tmem47, Tom1l2, Tomm20, Tpm1, Tpt1, Trappc3, Trappc6b, Tspan3, Ttr,
Tuba1a, Tuba1b, Tubb2b, Tvp23b, Txnl1, Uba52, Ubb, Ubc, Ube2j2, Ufsp2, Uqcr11, Vmp1, Ywhag, Ywhah, Ywhaz, Zmym3, Zranb2
